Organism: Homo sapiens
Source: Enrichr library LINCS L1000 Chem Pert
Set type: genes differentially expressed after treatment with a drug or compound
Resource: https://clue.io/

Up-regulated or higher (127):
IQGAP1 NR4A1 PMM2 CLCN7 DHRS2 STIMATE ADCY3 MELK IGFBP1 DYRK2 AKR7A2 BLNK PLS1 UGDH SNX6 CALM2 CDC25B NR1I2 SPINK2 CTAGE11P ADD3 SPACA9 PSMC6 HSPH1 TRIM13
AP3S2 PKP3 C21orf91 DST EPHX2 CCNA2 SHC1 ZWILCH PNP CFH LMO4 SUGCT HUS1 CAPN1 GTF2H3 CLPX ACTB ADCYAP1 ASPHD1 BLCAP FRS2 CA3 CACNA1D CRYZ CST5
RASGRF1 CALD1 BLOC1S1 NPAS1 HIGD1B NRG1 PPIG SOD2 CDK10 ESR1 CYP2A7P1 PTGES SYNE2 CDKN1C CNDP2 MIA2 SMG7-AS1 TP53BP1 ANAPC5 BIRC2 FOXO4 ZWINT C5 ACO2 L1CAM
AMZ2 ELP4 CLU ENSA NXT1 CRK ETV2 CAPN3 AKT1 ECH1 DSG2 CLASP2 IGHM DCLK1 ZXDC DUSP22 CTBP2 ZXDB CCL22 PPP2R3C ECEL1 CEBPB HECA GNAI2 CMC2
ALDH3B1 CCDC144A ELF5 AURKA FBXL6 MVB12B ADH5 HCG4B ALDH4A1 DICER1 GLRX CEP68 C1QB CLEC4A AMOT ITSN2 CRISP1 TRPV6 CHD5 CHRNA2 PCM1 CHMP1B ZNF287 ABCC6 DTL
CRLF1 VCAM1

Down-regulated or lower (110):
- CTNND1 (catenin delta 1)
- TRIB1 (tribbles pseudokinase 1)
- PTMA (prothymosin alpha)
- ELP1 (elongator acetyltransferase complex subunit 1)
- ATG2B (autophagy related 2B)
- HPGDS (hematopoietic prostaglandin D synthase)
- UBE3C (ubiquitin protein ligase E3C)
- CAPN2 (calpain 2)
- PRKACA (protein kinase cAMP-activated catalytic subunit alpha)
- COBLL1 (cordon-bleu WH2 repeat protein like 1)
- CCT5 (chaperonin containing TCP1 subunit 5)
- APOOL (apolipoprotein O like)
- ARNT (aryl hydrocarbon receptor nuclear translocator)
- E2F3 (E2F transcription factor 3)
- CBS (cystathionine beta-synthase)
- GPC4 (glypican 4)
- NR4A2 (nuclear receptor subfamily 4 group A member 2)
- NR4A3 (nuclear receptor subfamily 4 group A member 3)
- NRAS (NRAS proto-oncogene, GTPase)
- ATP6V1D (ATPase H+ transporting V1 subunit D)
- CLPTM1 (CLPTM1 regulator of GABA type A receptor forward trafficking)
- PLK1 (polo like kinase 1)
- ME2 (malic enzyme 2)
- IKBKE (inhibitor of nuclear factor kappa B kinase subunit epsilon)
- ATP2B2 (ATPase plasma membrane Ca2+ transporting 2)
- GABRQ (gamma-aminobutyric acid type A receptor subunit theta)
- DPP6 (dipeptidyl peptidase like 6)
- RFX5 (regulatory factor X5)
- ADAR (adenosine deaminase RNA specific)
- ACOT7 (acyl-CoA thioesterase 7)
- FAM89B (family with sequence similarity 89 member B)
- CASP2 (caspase 2)
- FLNB (filamin B)
- CHRNA5 (cholinergic receptor nicotinic alpha 5 subunit)
- CTNS (cystinosin, lysosomal cystine transporter)
- APBA2 (amyloid beta precursor protein binding family A member 2)
- GIP (gastric inhibitory polypeptide)
- CCDC59 (coiled-coil domain containing 59)
- AZGP1 (alpha-2-glycoprotein 1, zinc-binding)
- CSH1 (chorionic somatomammotropin hormone 1)
- ARL1 (ARF like GTPase 1)
- ZNF132 (zinc finger protein 132)
- ST3GAL5 (ST3 beta-galactoside alpha-2,3-sialyltransferase 5)
- BCLAF1 (BCL2 associated transcription factor 1)
- ARF1 (ARF GTPase 1)
- ZNF148 (zinc finger protein 148)
- KCNAB1 (potassium voltage-gated channel subfamily A regulatory beta subunit 1)
- CNOT4 (CCR4-NOT transcription complex subunit 4)
- GPER1 (G protein-coupled estrogen receptor 1)
- BCKDHB (branched chain keto acid dehydrogenase E1 subunit beta)
- NSD2 (nuclear receptor binding SET domain protein 2)
- GRAMD4 (GRAM domain containing 4)
- PAICS (phosphoribosylaminoimidazole carboxylase and phosphoribosylaminoimidazolesuccinocarboxamide synthase)
- BCL6 (BCL6 transcription repressor)
- CDC42EP2 (CDC42 effector protein 2)
- GRM8 (glutamate metabotropic receptor 8)
- CCT3 (chaperonin containing TCP1 subunit 3)
- DDX27 (DEAD-box helicase 27)
- PECR (peroxisomal trans-2-enoyl-CoA reductase)
- FCGR2C (Fc gamma receptor IIc (gene/pseudogene))
- TJP1 (tight junction protein 1)
- EIF4EBP1 (eukaryotic translation initiation factor 4E binding protein 1)
- GOLGA6A (golgin A6 family member A)
- INTS13 (integrator complex subunit 13)
- CASP1 (caspase 1)
- GUCY1A2 (guanylate cyclase 1 soluble subunit alpha 2)
- ABHD2 (abhydrolase domain containing 2, acylglycerol lipase)
- TNIP1 (TNFAIP3 interacting protein 1)
- DSCC1 (DNA replication and sister chromatid cohesion 1)
- ZMYM2 (zinc finger MYM-type containing 2)
- GBE1 (1,4-alpha-glucan branching enzyme 1)
- DICER1 (dicer 1, ribonuclease III)
- BFAR (bifunctional apoptosis regulator)
- ASTN1 (astrotactin 1)
- ARFIP1 (ARF interacting protein 1)
- NALF2 (NALCN channel auxiliary factor 2)
- ILF2 (interleukin enhancer binding factor 2)
- SMNDC1 (survival motor neuron domain containing 1)
- ASIC4 (acid sensing ion channel subunit family member 4)
- GABRG2 (gamma-aminobutyric acid type A receptor subunit gamma2)
- SHLD2 (shieldin complex subunit 2)
- TRAM2 (translocation associated membrane protein 2)
- FOLH1 (folate hydrolase 1)
- FTCD (formimidoyltransferase cyclodeaminase)
- CTTN (cortactin)
- GFER (growth factor, augmenter of liver regeneration)
- APC (APC regulator of Wnt signaling pathway)
- C2CD5 (C2 calcium dependent domain containing 5)
- RRS1 (regulator of ribosome synthesis 1)
- POLD4 (DNA polymerase delta 4, accessory subunit)
- GFRA3 (GDNF family receptor alpha 3)
- BPI (bactericidal permeability increasing protein)
- COASY (Coenzyme A synthase)
- ARMH3 (armadillo like helical domain containing 3)
- GART (phosphoribosylglycinamide formyltransferase, phosphoribosylglycinamide synthetase, phosphoribosylaminoimidazole synthetase)
- RPS6 (ribosomal protein S6)
- HPN (hepsin)
- RRP8 (ribosomal RNA processing 8)
- MRPL19 (mitochondrial ribosomal protein L19)
- GRIA3 (glutamate ionotropic receptor AMPA type subunit 3)
- CEP290 (centrosomal protein 290)
- CACFD1 (calcium channel flower domain containing 1)
- GRM2 (glutamate metabotropic receptor 2)
- CLIC4 (CLIC family member 4)
- HLA-DRA (major histocompatibility complex, class II, DR alpha)
- CTSD (cathepsin D)
- CHMP6 (charged multivesicular body protein 6)
- POP4 (POP4 ribonuclease P/MRP subunit)
- IL27RA (interleukin 27 receptor subunit alpha)
- BCAR3 (BCAR3 adaptor protein, NSP family member)

Gene set: CPC012 MCF7 24H-geldanamycin-10.0
